Set: LJP006 MDAMB231 24H-QL-XII-47-10
Species: Homo sapiens
Database: Enrichr library LINCS L1000 Chem Pert
Set type: genes differentially expressed after treatment with a drug or compound
Resource: https://clue.io/

Up-regulated or higher (95):
- SPAG9 (sperm associated antigen 9)
- CXCL5 (C-X-C motif chemokine ligand 5)
- RAD9A (RAD9 checkpoint clamp component A)
- CEBPA (CCAAT enhancer binding protein alpha)
- DLX2 (distal-less homeobox 2)
- MAFF (MAF bZIP transcription factor F)
- ATF3 (activating transcription factor 3)
- JMJD6 (jumonji domain containing 6, arginine demethylase and lysine hydroxylase)
- RIOK3 (RIO kinase 3)
- THBS2 (thrombospondin 2)
- PLXDC1 (plexin domain containing 1)
- PELI1 (pellino E3 ubiquitin protein ligase 1)
- NR4A3 (nuclear receptor subfamily 4 group A member 3)
- COL1A1 (collagen type I alpha 1 chain)
- PPP1R15A (protein phosphatase 1 regulatory subunit 15A)
- MARCHF6 (membrane associated ring-CH-type finger 6)
- CYLD (CYLD lysine 63 deubiquitinase)
- RIT1 (Ras like without CAAX 1)
- COL10A1 (collagen type X alpha 1 chain)
- CYP1B1 (cytochrome P450 family 1 subfamily B member 1)
- NEU1 (neuraminidase 1)
- KDM5B (lysine demethylase 5B)
- PGGHG (protein-glucosylgalactosylhydroxylysine glucosidase)
- BTG2 (BTG anti-proliferation factor 2)
- TUFT1 (tuftelin 1)
- EPCAM (epithelial cell adhesion molecule)
- CD52 (CD52 molecule)
- PER1 (period circadian regulator 1)
- CRISPLD2 (cysteine rich secretory protein LCCL domain containing 2)
- PRAME (PRAME nuclear receptor transcriptional regulator)
- IL2RG (interleukin 2 receptor subunit gamma)
- RRAGD (Ras related GTP binding D)
- DHRS2 (dehydrogenase/reductase 2)
- KLF10 (KLF transcription factor 10)
- ZFP36 (ZFP36 zinc finger CCCH-type)
- NFKBIE (NFKB inhibitor epsilon)
- CTSK (cathepsin K)
- DUSP2 (dual specificity phosphatase 2)
- JUNB (JunB proto-oncogene, AP-1 transcription factor subunit)
- SST (somatostatin)
- COL14A1 (collagen type XIV alpha 1 chain)
- DDIT3 (DNA damage inducible transcript 3)
- PPM1D (protein phosphatase, Mg2+/Mn2+ dependent 1D)
- CXCL2 (C-X-C motif chemokine ligand 2)
- NFKBIA (NFKB inhibitor alpha)
- LOC388796
- GEM (GTP binding protein overexpressed in skeletal muscle)
- PIK3C2B (phosphatidylinositol-4-phosphate 3-kinase catalytic subunit type 2 beta)
- MIR22HG (MIR22 host gene)
- CD1E (CD1e molecule)
- ENPEP (glutamyl aminopeptidase)
- ISG20 (interferon stimulated exonuclease gene 20)
- EFNA1 (ephrin A1)
- CXCL8 (C-X-C motif chemokine ligand 8)
- CDKN1C (cyclin dependent kinase inhibitor 1C)
- FOSL2 (FOS like 2, AP-1 transcription factor subunit)
- GPNMB (glycoprotein nmb)
- EGR3 (early growth response 3)
- HMOX1 (heme oxygenase 1)
- MAFB (MAF bZIP transcription factor B)
- MMP3 (matrix metallopeptidase 3)
- LRRC15 (leucine rich repeat containing 15)
- GADD45A (growth arrest and DNA damage inducible alpha)
- CCN4 (cellular communication network factor 4)
- RYBP (RING1 and YY1 binding protein)
- BHLHE41 (basic helix-loop-helix family member e41)
- SQSTM1 (sequestosome 1)
- KDM3A (lysine demethylase 3A)
- ARID4B (AT-rich interaction domain 4B)
- KDM5A (lysine demethylase 5A)
- EGR2 (early growth response 2)
- CD55 (CD55 molecule (Cromer blood group))
- KLHL24 (kelch like family member 24)
- TSC22D3 (TSC22 domain family member 3)
- RAP1GAP (RAP1 GTPase activating protein)
- MCOLN1 (mucolipin TRP cation channel 1)
- COMP (cartilage oligomeric matrix protein)
- PRSS8 (serine protease 8)
- SLC16A6 (solute carrier family 16 member 6)
- WIF1 (Wnt inhibitory factor 1)
- NPC1 (NPC intracellular cholesterol transporter 1)
- CHST2 (carbohydrate sulfotransferase 2)
- STK26 (serine/threonine kinase 26)
- MAP1LC3B (microtubule associated protein 1 light chain 3 beta)
- ATP6V1D (ATPase H+ transporting V1 subunit D)
- ZNF267 (zinc finger protein 267)
- GNPDA1 (glucosamine-6-phosphate deaminase 1)
- TCIM (transcriptional and immune response regulator)
- EGR1 (early growth response 1)
- CHKA (choline kinase alpha)
- RELB (RELB proto-oncogene, NF-kB subunit)
- SFRP4 (secreted frizzled related protein 4)
- UAP1L1 (UDP-N-acetylglucosamine pyrophosphorylase 1 like 1)
- GATA3 (GATA binding protein 3)
- FOSB (FosB proto-oncogene, AP-1 transcription factor subunit)

Down-regulated or lower (65):
RRM2, KHDRBS3, PCNA, RELN, CCND1, PHLDA1, BCHE, PRKAR2B, CNN3, TGFBR2, PUDP, GINS1, ELOVL6, CAV2, ADCY9, CDK1, PCLAF, CPOX, TMEM14A, MYCBP, FAM3C, TUBB, CCNA2, TMPO, OLFM4,
FHL1, TNS3, CRIM1, DKK1, ZWINT, DNAJB6, PLOD2, UNG, PLSCR4, PDIA4, DPYSL2, C1GALT1C1, MCM6, FCGBP, DAG1, RSU1, PBX1, CTSC, SDC2, IGFBP5, LMNB1, LMO4, NR2F2, PPP3CA, STK39,
CDC20, MYBL1, CAV1, PAK4, EPHB2, MTSS1, FSTL1, GPX1, BMP4, TMEM230, TMEM47, NAP1L1, FN1, RARRES1, MCM3
